# HDAC9

Organism: Homo sapiens
Source: Enrichr library LINCS L1000 CRISPR KO Consensus Sigs
Set type: genes differentially expressed after knockdown, knockout, mutation or overexpression of the named gene
Resource: https://maayanlab.cloud/sigcom-lincs/#/Download

Up-regulated or higher (248):
MYH11, BST2, MID1, U2AF1, NMNAT2, ERLIN1, SCGB1D2, RNASE3, SLCO3A1, SNRNP200, POLR1B, NR4A1, QDPR, CHAF1A, SYT1, ADGRF5, DIAPH2, FSD1, PDXDC1, PRTN3, DIP2A, BCL11A, HNRNPM, NEFH, OFD1,
KAZN, SCGN, ZNF638, ZNF430, ESPL1, PPP3CA, EDF1, NSD2, AZU1, LAMP5, POLD1, PRPF6, FOLR1, FBXW12, MYOF, CDHR1, MAEA, APLP1, PRG2, IL6, ENPP2, RGS5, DNAJA3, CPNE1, OCA2,
PDGFC, STXBP2, GRIA2, SH3YL1, GTF2H3, KIF3B, KLF5, CRISP3, NXN, RTN2, ARNT2, RFTN1, SRRT, TFPI2, INAVA, PABPC4, COLEC11, MAP7, PAX6, CTSG, AATF, TENT5A, ATP2B2, INSM1, GAS6,
NSG2, MT1H, ZNF160, MGLL, KDM5D, LY75, BTBD3, PIP, OGDHL, MT1G, ZC3H7A, ZNF611, INA, IVNS1ABP, PLXNA2, MAP3K5, ELF4, OSBPL2, CD40, HYI, MT1E, DNM1L, ETFB, DOCK9, PHIP,
SLC25A6, ZBTB38, NR4A2, WAPL, PRPF8, FZD10, VCP, EPCAM, PSCA, ADCY1, CFD, PNN, SASH1, ZMYND8, SEC16A, SFRP1, ANKLE2, RNASE2, TFAP2C, AKAP8L, MKNK2, SEZ6L2, CLC, LYST, CA12,
XRCC2, GTSE1, ECM1, P4HB, XPO6, CXCL12, QPRT, EMX2, AFF1, SNAP25, AQP1, SLPI, AGTR1, MEIS1, GPKOW, ESR1, ITSN2, PPP1R14B, ACVR1B, CHIC2, PRAME, EIF1AY, HAUS2, USP11, MT1F,
ADIRF, FIP1L1, ATP8B1, HBB, EPX, STX3, MT1HL1, SCGB2A2, AKAP17A, EPB41L4B, PLK1, MPRIP, TUBA4A, AKAP8, CYBA, PDE2A, VAT1, KLK1, RND3, UBE2C, SLC43A3, PBX3, MS4A3, NUMA1, GSK3B,
MSX1, FCN3, HSPB1, FBXO21, CBS, PWP2, DCLK1, PDE10A, GAK, SCGB2A1, CPB1, TRIM28, FBXW4, CHGB, ILKAP, SOX17, TM9SF2, HSPA4, VPS51, CGA, HSPA5, CHGA, EPB41L2, FZD2, AUTS2,
FSTL3, PAN2, GOLGA8A, LIMCH1, ZNF721, KRT14, ID1, CDC20, PHF10, ADAMTS1, CDA, MT1X, NAV2, ELANE, L1CAM, DDX42, BAZ2B, PLA2G4A, BRCA1, RRBP1, PRSS21, MAP2K7, HSPA1A, SMARCD2, RPS4Y1,
CTTN, ORC1, ECPAS, FIS1, ZBED1, RAD54L, CTBP2, ATP5MC2, BEX1, DDX23, CRP, CLU, TENT4A, STIP1, RABEP2, AHSA1, MALT1, ANKS1A, RAMP3, PELI1, ATP2A3, HOXD1, LRRC41

Down-regulated or lower (242):
ALDH1A1, TSPAN6, TLR1, TMEM135, NMB, CDC42, TMEM158, SORD, ZNF226, TUBB2A, HSD11B1, TSPYL5, PLSCR4, RUBCNL, CYP1B1, MREG, RARRES1, TFEC, CHRDL1, CD52, GLUL, POSTN, TNFAIP6, UBE2D1, MARCKSL1,
GIMAP6, MDFIC, LACTB2, CLNS1A, ST6GAL1, MICU2, PGC, TM6SF1, GOLT1B, SUB1, CFI, DHRS2, TRIB2, PRF1, LGALS2, PAK1, SERPINA1, EFEMP1, MYBPC1, BAALC, PLEKHF2, EVI5, RGS2, FGR, MOXD1,
SFRP4, FABP7, CDO1, ELOVL2, IDI1, PI3, APOBEC3A, CLIC5, TMEM14A, IPO5, LMO4, MXRA5, HOPX, CCND2, CDH2, SNX10, NCK1, ADH5, POLE2, GPR65, AIF1, PSMD10, RAMP1, MSR1, CHI3L1,
CD48, SPON1, S100B, C1QTNF3, MRPS30, NAMPT, PGGHG, CDK14, FCN1, ME1, E2F5, GNG10, GLRX, SYBU, NCF2, TCEAL9, PSMA4, STEAP1, TMEM267, SGPP1, HMGCS1, EIF4E, LTF, LPAR6, AP1S2,
MYL12B, HS2ST1, SLC1A1, LXN, LY96, TIGAR, EGR2, HS3ST1, CD9, RNASE6, CDC42SE1, LEF1, PTGER3, LIPA, S100A2, GLIPR1, ADO, JAKMIP2, GSTA4, CNN3, C5AR1, ALOX5, ZNF184, PPIC, LGMN,
MSMO1, SATB2, CD69, THBS4, EVI2A, RFK, CHL1, SELL, FPR1, DRC9, RCBTB2, ASPH, CEMIP, CCR1, ALDH3A2, NRN1, SLC38A6, CUX2, CSPG5, TCEAL1, SERPINA3, BASP1, BTK, PLS3, CAPZA2,
GUCY1B1, GCA, SERPINB9, CADPS2, GGH, PRKAR2B, TSPAN8, PTPRE, GSAP, RBP1, ADORA2B, CRYL1, LILRA2, ADH1B, ASPN, IQGAP2, SELENOF, SERPINF1, GSPT2, PRKCB, KLF10, TM4SF1, PLBD1, TMEM100, FPR3,
CHP1, TXNDC9, CHI3L2, PLAAT4, RGCC, AMD1, CLEC4A, CCPG1, PNMA2, ARHGEF6, CD84, LCK, SDHAF3, PLN, MAFB, ETNK1, COPS7A, AK4, BCAP29, LRRC8B, FYB1, IMPA1, BRIX1, SQLE, GTF2A2,
BAG2, SRPX2, TIMM17A, ITGAE, TTC33, CRIPT, IL17RB, PLAC8, ALDH3A1, LYN, FABP4, GCLC, DCK, TNC, F3, FGL2, SCD, CLEC7A, S100A10, SC5D, MMP7, EMP1, CD59, AMACR, NELL1,
MED7, CD2, LTBP1, AQP9, SPTSSA, CYBB, KLK6, STK38L, LDLRAD4, CD86, ABLIM1, FABP5, SIRT3, ANXA1, PPBP, FCGR2C, ELOVL5
